Gene list: Intrinsically Disordered Ews Fli GSE122535 4
Species: Homo sapiens
Database: Enrichr library RNAseq Automatic GEO Signatures Human
Study: GSE122535
Set type: genes differentially expressed between conditions of a GEO RNA-seq study

Up-regulated or higher (250):
ABR, ACADVL, ADAM10, ADAM15, AK5, AL078584.1, ALDH1L2, ANPEP, ANXA6, AQP3, ARFGAP3, ARPC1B, ARSD, ASL, ATOSB, ATP8B2, BACE1, BCL10, BMP1, BNIP3L, BRD10, C3orf80, C8orf48, CALHM2, CALU,
CAMK2D, CAPN5, CBR3, CCDC149, CCN2, CCPG1, CCSER2, CD59, CD63, CDH2, CDK2AP1, CDK6, CEACAM1, CH17-472G23.4, CHST11, CLIP2, COL1A2, COL5A1, COL5A2, COL6A1, COL6A2, COL6A3, COPZ2, COTL1, CPD,
CPQ, CT476828.11, CT476828.22, CTD-2545G14.7, CTSB, CTSL, CYB5R3, CYBRD1, DAB2, DCHS1, DKK3, DNAAF9, DPYD, DSP, DUSP4, ECSCR, EDNRB, EHD2, ELN, EPS15P1, EXOC3L1, EXOC3L2, FABP5, FABP5P7, FAM114A1,
FAM180A, FAM3C, FAP, FBN1, FGL2, FN1, FRG2, FXYD5, GAL, GAS7, GCNT4, GNAI2, GNG11, GOLGB1, GPC6, GPX3, GRN, HGSNAT, HLA-C, HLA-DRA, HLX, HNMT, HOMER3, HOXB8, HTRA1,
IGFBP3, IGFBP5, IL13RA1, IL6ST, INPPL1, ITGA10, ITGA4, ITGB3, ITGBL1, ITPRIPL2, KANK2, KCNF1, KCNMB2, KDELR3, KIAA1671, L1CAM, LAMB2, LAMC1, LAPTM5, LGR4, LMF2, LNPEP, LRP10, LURAP1L, LXN,
MAML2, MAP3K3, MEGF6, MELTF, MGP, MINDY2, MLIP, MLPH, MMP14, MROH1, MSRB3, MYPN, NAV2, NBL1, NBPF10, NBPF14, NCEH1, NCOA3, NHERF2, NID2, NOTCH2, NOTCH2NLA, NR3C1, NRCAM, NTN4,
NTRK2, NUCB2, NUMB, OSMR, P4HA2, P4HA3, P4HB, PCDHGC3, PDGFC, PDLIM4, PINK1, PKIA, PLA2R1, PLAAT3, PLAT, PLAUR, PLEKHG1, PLK2, PLOD1, PLSCR4, POLD4, PPIC, PRRX1, PRSS23, PTGFR,
PVR, PXDC1, RAB11FIP5, RARG, RASAL2, RFX8, RGS3, RHOC, RIN2, RNASET2, ROR1, RP11-231C18.3, RP11-65B7.2, RPS6KA3, RRBP1, RSPO3, RTN4RL1, RUSC2, S100A13, SAMD9L, SEC24D, SEMA3A, SEMA3D, SERPINB6, SH3BGRL3,
SH3GLB1, SIGLEC15, SLC17A5, SLC35F5, SLC39A13, SLC4A7, SLC5A3, SLC7A8, SLC9A7, SLFN5, SNX29, SNX7, SOX9, SPATA20, SPIRE1, ST3GAL1, ST8SIA5, STING1, STK10, STK38, SUCNR1, SULF2, SVIL, TCEAL9, TFPI,
TGFBR2, THBS1, THBS3, TICAM2, TLL1, TM4SF1, TMEM263, TMOD2, TNC, TNFSF18, TNFSF4, TOM1L2, TPST1, TRIB2, TSPAN4, UBE2H, UBTD1, VAT1, VEGFA, WIPI1, WNT5B, WWTR1, YIPF2, ZCCHC24, ZEB1

Down-regulated or lower (250):
ABHD6, ABLIM1, ADGRG2, ADRB3, AGBL5, AKAP7, ALDH1L1, ALKBH2, AMER2, ANKRD26P3, APEH, ARHGAP19, ARHGEF26, ARL6IP1P1, ATIC, ATP1A1, AUNIP, BEND3P1, BLM, C19orf48P, C3AR1, CALCA, CALCB, CAMK1G, CARD11,
CCDC138, CCDC171, CCNB1IP1, CDC25A, CDC45, CDCA7, CDH12, CER1, CHAF1A, CHAF1B, CHN2, CLSTN2, CLVS2, COCH, CPB2, DCC, DCDC2, DCLRE1A, DDIAS, DDX18, DEPDC1B, DGKK, DHX33, DIAPH3, DKK2,
DLG2, DLGAP1, DSCC1, E2F1, E2F2, EARS2, EBF3, EFNB1, EPB41, EPHA5, ERBB4, EXOSC2, EXOSC9, FAM111B, FANCD2, FDX1, FEZF1, FRRS1, FRZB, FUT9, FZD1, GADL1, GART, GDF6, GINS2,
GMNC, GNA14, GRP, GTF2H2, H1-1, H1-3, H2AC13, H2AC4, H2AC7, H2BC10, H2BC12, H2BC13, H2BC14, H2BC17, H2BC18, H2BC3, H2BC4, H2BC6, H2BC7, H2BC9, H3C1, H3C12, H3C2, H3C7, H3C8,
H4C13, H4C2, H4C3, H4C5, H4C6, H4C8, HELLS, HMGB1, HOOK1, HOXD13, HOXD8, IFT25, IPO4, IPO5, IRS2, ISL1, ITM2A, JADE3, JAKMIP2, KAAG1, KCNE3, KCNH5, KDSR, KIAA0408, KLHL23,
LRATD2, LRFN2, LRRTM4, LYSET, MAGI1, MARCHF1, MBNL3, MCM10, MCM2, MCM3, MCM6, MCM7, METTL17, METTL21A, MLLT3, MND1, MNS1, MRPS27, MTCL3, MTFP1, MYBL2, N4BP2, NARS2, NASP, NCKAP1L,
NDC1, NELL2, NET1, NETO2, NIF3L1, NOC3L, NRDC, NSUN6, NUDT1, NUDT11, OCIAD2, OLFM1, ORC1, PAICS, PALS1, PARVG, PASK, PATZ1, PCDH11X, PCSK2, PDP2, PDSS1, PFAS, PGAM5, PKIB,
PLPP6, POLE, POU3F1, POU4F1, PRAMEF14, PRMT3, PRMT6, PROKR1, PRPF38A, QRFPR, RAB11FIP1, RBM11, RERE, RFC3, RFC4, RFXAP, RHOH, RIOK1, RNASEH2B, RP11-369K16.1, RP11-673C5.1, RPF2, RYR2, SEC11C, SERTM1,
SETD6, SFXN4, SHISA6, SKA3, SLAIN1, SLC1A3, SMARCC1, SNX18, SOX1, SOX2, SPATA6L, SRBD1, STAMBPL1, STK26, STRBP, SUV39H2, TAFA5, TATDN1, TCOF1, TFAM, TFDP3, THUMPD3, TIMCC, TMEM71, TMEM97,
TPSB2, TPTE2, TRAP1, TRAV1-2, TRAV2, TRMT9B, TUBB2B, TUBGCP4, UBE3D, UBXN2B, UGT3A2, UTP20, VRK1, WDR35, WDR76, XG, XKR4, XRCC3, ZC3H13, ZIC2, ZNF239, ZNF285, ZNF423, ZNF589, ZNF704
